3hr sulpiride
Rattus norvegicus, Enrichr library TG GATES 2020

Set type: genes differentially expressed in rat or human cells and tissues after a compound
Resource: https://toxico.nibiohn.go.jp/english/

Genes (49):
- Agpat3 (1-acylglycerol-3-phosphate O-acyltransferase 3)
- Arl11 (ARF like GTPase 11)
- Bckdha (branched chain keto acid dehydrogenase E1 subunit alpha)
- Bcl3 (BCL3, transcription coactivator)
- Casp4 (caspase 4)
- Ccl21 (C-C motif chemokine ligand 21)
- Cdc42ep3 (CDC42 effector protein 3)
- Clec4a3 (C-type lectin domain family 4, member A3)
- Clec4m (C-type lectin domain family 4 member M)
- Cyp3a9 (cytochrome P450, family 3, subfamily a, polypeptide 9)
- Dido1 (death inducer-obliterator 1)
- Dram1 (DNA-damage regulated autophagy modulator 1)
- Egr1 (early growth response 1)
- Fzd1 (frizzled class receptor 1)
- Ggt5 (gamma-glutamyltransferase 5)
- Gipc3 (GIPC PDZ domain containing family, member 3)
- Gstt3 (glutathione S-transferase, theta 3)
- Hamp (hepcidin antimicrobial peptide)
- Iffo2 (intermediate filament family orphan 2)
- Igfbp1 (insulin-like growth factor binding protein 1)
- Igfbp6 (insulin-like growth factor binding protein 6)
- Irf2bp2 (interferon regulatory factor 2 binding protein 2)
- Itgae (integrin subunit alpha E)
- Ly75 (lymphocyte antigen 75)
- Mga (MAX dimerization protein MGA)
- Nlk (nemo like kinase)
- P2rx5 (purinergic receptor P2X 5)
- Paip1 (poly(A) binding protein interacting protein 1)
- Pip4p2 (phosphatidylinositol-4,5-bisphosphate 4-phosphatase 2)
- Ppp1r12a (protein phosphatase 1, regulatory subunit 12A)
- R3hdm2 (R3H domain containing 2)
- Rbm39 (RNA binding motif protein 39)
- Rbm5 (RNA binding motif protein 5)
- Retreg1 (reticulophagy regulator 1)
- Rgs4 (regulator of G-protein signaling 4)
- Rrs1 (regulator of ribosome synthesis 1)
- Scrn1 (secernin 1)
- Sh3tc2 (SH3 domain and tetratricopeptide repeats 2)
- Smad7 (SMAD family member 7)
- Soat1 (sterol O-acyltransferase 1)
- Tbc1d8 (TBC1 domain family, member 8)
- Tfrc (transferrin receptor)
- Tmbim7 (transmembrane BAX inhibitor motif containing 7)
- Tpbg (trophoblast glycoprotein)
- Trim45 (tripartite motif-containing 45)
- Tsc22d1 (TSC22 domain family, member 1)
- Twnk (twinkle mtDNA helicase)
- Wwc1 (WW and C2 domain containing 1)
- Zfp324 (zinc finger protein 324)
